# BU-226

Organism: Homo sapiens
Source: Enrichr library LINCS L1000 Chem Pert Consensus Sigs
Set type: genes differentially expressed after treatment with a drug or compound
Resource: https://maayanlab.cloud/sigcom-lincs/#/Download

Up-regulated or higher (244):
ABCA8, ABHD6, ABLIM1, ACAA1, ADAM23, ADGRG6, AEBP1, AGTR1, AHCY, AKR1B10, ALDH1A2, ALOX15B, ANXA1, AQP1, AQP3, ARHGAP15, ASRGL1, B2M, BGN, BHLHE41, BRD8, BTBD3, C1QTNF3, C1R, C3,
CALML3, CALML5, CANX, CASP10, CASP2, CCN2, CCNB1, CCNL1, CD200, CD34, CDC45, CDKN2A, CEACAM1, CEACAM5, CEACAM7, CELF2, CELSR2, CFI, CIAO3, CIAPIN1, CLEC2B, CLIC5, COL9A3, COMP, CP,
CSE1L, CSGALNACT1, CSRP2, CST1, CST6, CXCL14, CYB5R2, CYTL1, DHFR, DKK1, DLC1, DLK1, DLX5, DNAJA1, DNAJC16, DOCK9, EDN3, EIF2S3, EIF5A, EMP2, EPYC, EXOSC10, FABP4, FABP7, FASN,
FBN2, FBXW12, FCGBP, FGF9, FGFBP1, FLRT3, FMOD, FN1, FNBP1L, FRMD4B, GALT, GAS7, GCNT3, GINS1, GJA1, GNAS, GOLGA8A, GRHPR, GSTM3, HAUS2, HBB, HGD, HLA-DMB, HMGCS1, HNRNPL,
HOPX, HOXC6, HSPA8, HSPG2, IFI27, IFI6, IFITM1, IGF2BP3, IGFBP4, IKZF1, ISG15, ITGA6, ITIH5, KCNJ16, KIF13B, KMT2A, KRT2, KRT7, KRT8, LAMB1, LAMP5, LAPTM4B, LAPTM5, LEF1, LGR5,
LIMCH1, LIPG, LMO3, LRP4, LY6E, MALL, MAT2A, MATN2, MDK, MDM4, MECOM, MELK, MGLL, MGP, MIA, MMP7, MPHOSPH9, MPPED2, MREG, MTF2, MTUS1, MYH11, NCALD, NEDD9, NEFM,
NEIL3, NELFCD, NNMT, NPIPB3, NPY1R, NRCAM, NRN1, NTRK2, NUP210, OAS1, OAS3, OPHN1, PARP12, PARP2, PCMTD2, PDGFRL, PHIP, PLAAT4, PLAC8, PLAT, PLLP, PMEPA1, PNISR, PNMA2, POLR2I,
POSTN, POU4F1, PPM1F, PPT2, PRAME, PRDX2, PRKDC, PROM1, PRR11, PTCH1, PTDSS1, PTGIS, PTGS2, PUF60, RAB4A, RBM34, REEP1, RELN, RET, REXO2, RPS6KA1, RRP8, RSAD2, RXYLT1, S100A2,
S100A8, S100B, SCD, SCD5, SCEL, SCGB2A2, SCRIB, SCUBE2, SERHL2, SLPI, SMC1A, SORL1, SP110, SPARCL1, SPINK5, SPON1, SPRR1B, SREBF1, ST6GALNAC2, STAR, STRA6, TAL1, TBL1XR1, TCIM, TENT5A,
TFPI2, THBS4, TIMM9, TKT, TMEM164, TMX4, TNFSF10, TRIM14, TSPAN7, UGT2B28, VCP, VDAC1, VPS28, XPO7, ZBTB20, ZNF160, ZNF512B, ZNF721, ZW10

Down-regulated or lower (246):
TYMP EHD4 CD86 CCR7 MCTP1 YKT6 MT1H FCN1 NUPR1 C2CD2 RAB17 MCOLN1 MS4A1 FPGS CCDC86 ERLIN2 ETS2 CD52 COPS7A SLC19A2 COXFA4 EIF2AK3 BASP1 GOT1 ARHGAP22
ZFP36L1 DEFB1 MYCL ANPEP NR2F1 DAP NR4A3 CD70 DNAJB1 CDK2AP1 CXCL13 LSM1 S100A12 SNAPC1 PPP1R3C EREG HACD1 FTH1 FOXN3 ALG8 SULT1C2 MAP2K1 PPM1H METRN MAFB
LCK ENOPH1 STAT4 HGF STAM SESN1 CCL5 ENTPD1 SUN1 MGAT2 PFKM MT1HL1 INHBE PEA15 SOS2 NMT2 PCOLCE2 RAB6A PTX3 CCR5 MT1X DEPP1 RPS27L MAP4K4 CSRP1
DDIT4 MOCOS S100A6 MDFIC TMEM126B BCL6 STC2 POLR2G PHYH SERP1 HOXB6 JMJD6 PPFIA1 COTL1 TFF1 FOSL2 TDO2 ZCCHC14 SLC27A3 SUPV3L1 RAP2A PDGFRA AZGP1 CAV2 POU2AF1
NGRN AAMDC SPINK1 MYO5A RAB13 NAV3 RAD23B CD3D DRAM1 SLC2A3 PLIN3 MYBL1 TOX3 MLPH CHMP4A EVI2A CSTA AIM2 NUCKS1 HBD MET IL7R SSBP2 GPR137B NR3C1
CBS GNPTAB HNMT LY96 NQO1 VEGFC STUB1 UAP1 HSD17B12 HMOX1 MACROD1 SRC MT1G NR4A1 DUSP2 SMURF2 RHOB CYP1B1 GAB2 CD8A RTN3 PRPF18 TCEAL9 LTBP1 PHLDA1
GLIPR1 ATP2B1 SDC4 GZMK OSBPL1A MYH2 CDC20 DSE CDKN1A MS4A3 ZC3H12A ZNF91 RRBP1 POLI HOXB2 CPB1 ANKRD12 IFI30 EIF1AY RAB33A PDK4 BID MT1E PRKCI STC1
ZBTB38 PPP2R5E ENPP2 DNAJC3 UBE2D1 CCL20 AQP9 LGALS3 LMO4 CDC123 TMEM158 MAGEB2 FGGY CDC34 ARMCX2 GPX1 PLVAP VASP SAMSN1 SAP30 CLC AGT WIPI1 PDGFC TBC1D9
ALDH2 CXCL9 CA12 SIX2 KDM5D WASHC4 WBP2 ENPP4 UBL3 GPR183 TIGAR PSPH CHAC1 MT1F JCHAIN DEFA4 SLC38A1 CYTIP AREG BTG2 PLCB1 ROBO1 CSNK1A1 ITGAE CST3
SEC24D PAK1 CLEC2D KLRB1 CXCL3 RBM47 PLBD1 DERL2 PTP4A1 PLK2 MAMLD1 CTBP2 ASNS ACSL1 PPP2R3C DPYD ACO2 MSMB CYCS ADAM9 CREM
